Organism: Homo sapiens
Source: Harmonizome dataset CMAP Signatures of Differentially Expressed Genes for Small Molecules
Set type: small molecule perturbation
Association: gene-small molecule associations by differential expression of gene following small molecule perturbation
Measurement: gene expression by microarray

Increased expression (98):
NOVA1, KRT17, SCN10A, REPS1, KCNAB1, CTBP2, PLCB2, STK17A, TACR1, S100A13, BTN3A2, GPR85, LDAH, IL12B, PLK3, TIMELESS, ALOX5AP, ATP6V0A2, EYA3, KCNH2, RGS5, SPAG8, RBM26, TCP10L3, PNMA8A,
NFKBIL1, OGDHL, CCDC85C, TRMT44, KCTD14, SULF1, SHOX2, KYNU, ABHD17B, NCR2, LRRC37A4P, DNAAF1, PIP, CHN2, RET, OR10H1, CROCC, LTB4R, TPSAB1, PIK3IP1, LILRB3, VWA5A, CDHR2, CDKN1C, ARNT,
CTNS, CAMK2B, SERPINB13, PLK4, DOCK9, GUSBP3, GPX3, LMTK2, HPCAL4, CSF2, RASL11B, PPIL2, ACSS3, TAF1, NME5, PAPOLA, PRB4, CMAHP, TNFSF12, PDE10A, CALD1, SULT1C2, ZNF224, INPP4A, COL9A3,
RANBP1, SIGLEC6, COL9A2, PACC1, CCNT2, GRM1, TP53I11, PLD1, ACVR1B, CCDC40, NR4A1, EMID1, AMPD1, FAABTP, DUOX2, ALPK1, DESI2, IFT25, PTPN21, FILIP1L, SOCS3, PGBD5, SH2B1

Decreased expression (98):
- ANXA2P1 (annexin A2 pseudogene 1)
- SLC22A4 (solute carrier family 22 member 4)
- SLC35C1 (solute carrier family 35 member C1)
- ZKSCAN3 (zinc finger with KRAB and SCAN domains 3)
- ALDH3A1 (aldehyde dehydrogenase 3 family member A1)
- MYL5 (myosin light chain 5)
- H2AC14 (H2A clustered histone 14)
- CTDP1 (CTD phosphatase 1)
- IFNA17 (interferon alpha 17)
- ZNF141 (zinc finger protein 141)
- PRR7 (proline rich 7, synaptic)
- CLN6 (CLN6 transmembrane ER protein)
- LIMS2 (LIM zinc finger domain containing 2)
- LYPD3 (LY6/PLAUR domain containing 3)
- ZNF76 (zinc finger protein 76)
- MAN2C1 (mannosidase alpha class 2C member 1)
- KRT15 (keratin 15)
- PHEX (phosphate regulating endopeptidase X-linked)
- RGCC (regulator of cell cycle)
- DOCK1 (dedicator of cytokinesis 1)
- PRPH (peripherin)
- TRPV1 (transient receptor potential cation channel subfamily V member 1)
- PC (pyruvate carboxylase)
- CCNA1 (cyclin A1)
- RCBTB1 (RCC1 and BTB domain containing protein 1)
- CDK6 (cyclin dependent kinase 6)
- NOL6 (nucleolar protein 6)
- IDI2-AS1 (IDI2 antisense RNA 1)
- CYP27A1 (cytochrome P450 family 27 subfamily A member 1)
- ARHGAP24 (Rho GTPase activating protein 24)
- IFNA14 (interferon alpha 14)
- RNF39 (ring finger protein 39)
- HSPA1L (heat shock protein family A (Hsp70) member 1 like)
- R3HCC1L (R3H domain and coiled-coil containing 1 like)
- STARD3 (StAR related lipid transfer domain containing 3)
- SMARCD3 (SWI/SNF related BAF chromatin remodeling complex subunit D3)
- NFIX (nuclear factor I X)
- STK16 (serine/threonine kinase 16)
- FLVCR2 (FLVCR choline and putative heme transporter 2)
- ZNF768 (zinc finger protein 768)
- TRPV6 (transient receptor potential cation channel subfamily V member 6)
- MAP4K2 (mitogen-activated protein kinase kinase kinase kinase 2)
- EGR2 (early growth response 2)
- WDR4 (WDR4 tRNA N7-guanosine methyltransferase non-catalytic subunit)
- ZNF350 (zinc finger protein 350)
- MTA2 (metastasis associated 1 family member 2)
- STAG3 (STAG3 cohesin complex component)
- SCIN (scinderin)
- CD82 (CD82 molecule)
- PAQR6 (progestin and adipoQ receptor family member 6)
- COBL (cordon-bleu WH2 repeat protein)
- DDN (dendrin)
- JUNB (JunB proto-oncogene, AP-1 transcription factor subunit)
- PLA2G15 (phospholipase A2 group XV)
- H1-3 (H1.3 linker histone, cluster member)
- FAM50B (family with sequence similarity 50 member B)
- AMT (aminomethyltransferase)
- ZNF205 (zinc finger protein 205)
- ITGA10 (integrin subunit alpha 10)
- SMAD7 (SMAD family member 7)
- POMT2 (protein O-mannosyltransferase 2)
- LIPG (lipase G, endothelial type)
- TMEM212 (transmembrane protein 212)
- MAGEF1 (MAGE family member F1)
- TMEM121 (transmembrane protein 121)
- PTGS2 (prostaglandin-endoperoxide synthase 2)
- XRCC3 (X-ray repair cross complementing 3)
- SPRYD7 (SPRY domain containing 7)
- GRTP1 (growth hormone regulated TBC protein 1)
- TRAPPC6A (trafficking protein particle complex subunit 6A)
- TRIM25 (tripartite motif containing 25)
- ZNF324 (zinc finger protein 324)
- ERMAP (erythroblast membrane associated protein (Scianna blood group))
- PLEKHF1 (pleckstrin homology and FYVE domain containing 1)
- SDC3 (syndecan 3)
- CISH (cytokine inducible SH2 containing protein)
- MANBA (mannosidase beta)
- TTLL7 (tubulin tyrosine ligase like 7)
- TAGLN (transgelin)
- IFI6 (interferon alpha inducible protein 6)
- CDKN2D (cyclin dependent kinase inhibitor 2D)
- TENM4 (teneurin transmembrane protein 4)
- CLEC2B (C-type lectin domain family 2 member B)
- WNT7A (Wnt family member 7A)
- USP5 (ubiquitin specific peptidase 5)
- SPAG4 (sperm associated antigen 4)
- VWA1 (von Willebrand factor A domain containing 1)
- CEMIP (cell migration inducing hyaluronidase 1)
- SFT2D2 (SFT2 domain containing 2)
- TOP6BL (TOP6B like initiator of meiotic double strand breaks)
- ZNF358 (zinc finger protein 358)
- NPFFR1 (neuropeptide FF receptor 1)
- CDKL3 (cyclin dependent kinase like 3)
- ISYNA1 (inositol-3-phosphate synthase 1)
- APLP1 (amyloid beta precursor like protein 1)
- ARMC6 (armadillo repeat containing 6)
- ZNF668 (zinc finger protein 668)
- CINP (cyclin dependent kinase 2 interacting protein)

Set: methacholine chloride-5773
